Set: CRCGN015_MCF10A.WT.HP_24H:P07
Species: Homo sapiens
Database: Harmonizome dataset Carcinogenome Chemical Perturbation Carcinogenicity Signatures
Description: 4-aminodiphenyl 100.07 um perturbation at 24 h in MCF10A.WT.HP (Carcinogenome)
Set type: small molecule perturbation
Association: gene-small molecule perturbation associations by differential expression of gene following small molecule perturbation
Measurement: gene expression by L1000 assay

Increased expression (27):
EAPP RAB11FIP2 CXCL2 GLRX ANKRD10 APBB2 SRP54 SCFD1 CHN1 SLC27A3 PHKA1 MLLT11 PCMTD2 NUCB2 ACAA1 SPTSSA TRIB3 CCNL1 INSIG1 VPS72 NEMP1 BCAP31 PSMA6 NIF3L1 CEMIP2
HYOU1 SLC2A6

Decreased expression (31):
FBXO21, RALGDS, COG7, CCNB1, GDF15, NT5DC2, HERC6, STXBP2, SNX6, ARID4B, FBXO7, SORBS3, FAIM, CCDC85B, TCTA, SMAD7, KIFBP, CERT1, FAM131A, ERBB2, MRPL23, BID, ZNF134, CANT1, MXRA7,
SPINT2, ITPKC, GMIP, COG4, TPPP, DIABLO
